Organism: Mus musculus
Source: Enrichr library HDSigDB Mouse 2021
Set type: gene signatures collected for Huntington's disease research
Resource: https://www.hdinhd.org/

Genes (20):
Aqp4, Cbs, Ednrb, Egfr, Fgfr3, Gja1, Gjb6, Hes5, Mlc1, Plcd4, Ppp1r3c, S100b, Slc14a1, Slc1a2, Slc4a4, Slc6a11, Sox9, Tagln3, Tlr3, Ttpa

Set: Genes Enriched In Cortical Astrocytes PMID17989291
Study: PMID:17989291
